Organism: Homo sapiens
Source: Enrichr library LINCS L1000 Chem Pert
Set type: genes differentially expressed after treatment with a drug or compound
Resource: https://clue.io/

Up-regulated or higher (126):
PDGFA, SQSTM1, RAPGEF2, TUFT1, CXCL12, NEBL, NLGN4X, IL6ST, MAP1LC3B, YARS1, PLPP3, FTH1, MOCOS, ICAM2, CARS1, CCPG1, GFPT1, CBS, IFI27, ATP2B1, SLC7A11, PSPH, SLC39A14, GREM1, RBKS,
HSPA13, ABCG1, TMEM47, LARP6, DNAJB9, PTP4A1, CTH, TCEA1, GARS1, PTX3, IGFBP3, SEL1L3, PSD3, H1-0, NUPR1, KCNK1, PSAT1, XBP1, POLR1D, RCN1, RPS11, SAT1, DDIT4, ABCG2, MAN2A1,
GOLPH3L, MME, PSAP, GOT1, ATF4, S100P, KLF5, BASP1, AKR1B1, GALNT7, TOX, EGFR, PYCR1, LCN2, TNFAIP2, PLCB4, TIMM17B, EPAS1, GRN, RGS10, CEBPG, ANXA3, PHGDH, SERINC3, ASNS,
AARS1, SARS1, SNHG32, PI3, CHAC1, MYO6, UBE2J1, NQO1, SLC3A2, SLC48A1, CEACAM6, HMOX1, UFM1, DNAJC6, SLPI, CTBS, XK, MAGED2, WIPI1, SLC1A5, CDKN1A, ARHGEF2, TPD52L1, DDIT3, PENK,
SLC38A1, CD55, AOC1, PRSS8, IFRD1, EIF4EBP1, MFAP5, SRGN, EPRS1, VLDLR, NEU1, SLC39A8, MTHFD2, SDC4, STC2, RELB, LGALS4, GADD45A, RIOK3, NPC1, PLAC8, MUC4, B4GALT1, PCK2, H2AC6,
CXCL2

Down-regulated or lower (121):
- AK4 (adenylate kinase 4)
- APOBEC3B (apolipoprotein B mRNA editing enzyme catalytic subunit 3B)
- ASPM (assembly factor for spindle microtubules)
- ASRGL1 (asparaginase and isoaspartyl peptidase 1)
- ATAD2 (ATPase family AAA domain containing 2)
- AURKA (aurora kinase A)
- BCAP31 (B cell receptor associated protein 31)
- BIRC5 (baculoviral IAP repeat containing 5)
- BTBD1 (BTB domain containing 1)
- CBR3 (carbonyl reductase 3)
- CBX3 (chromobox 3)
- CCDC86 (coiled-coil domain containing 86)
- CCNA2 (cyclin A2)
- CCR2 (C-C motif chemokine receptor 2)
- CDC25A (cell division cycle 25A)
- CDC6 (cell division cycle 6)
- CDCA3 (cell division cycle associated 3)
- CDK1 (cyclin dependent kinase 1)
- CENPF (centromere protein F)
- CENPU (centromere protein U)
- CKS2 (CDC28 protein kinase regulatory subunit 2)
- CLEC2B (C-type lectin domain family 2 member B)
- COPS7A (COP9 signalosome subunit 7A)
- CPA3 (carboxypeptidase A3)
- DBI (diazepam binding inhibitor, acyl-CoA binding protein)
- DHFR (dihydrofolate reductase)
- DLGAP5 (DLG associated protein 5)
- DNAJA1 (DnaJ heat shock protein family (Hsp40) member A1)
- DSCC1 (DNA replication and sister chromatid cohesion 1)
- DTL (denticleless E3 ubiquitin protein ligase adapter)
- DUT (deoxyuridine triphosphatase)
- EFHD1 (EF-hand domain family member D1)
- ENO1 (enolase 1)
- EREG (epiregulin)
- FANCI (FA complementation group I)
- FARP1 (FERM, ARH/RhoGEF and pleckstrin domain protein 1)
- FCER1A (Fc epsilon receptor Ia)
- FEN1 (flap structure-specific endonuclease 1)
- FGFR3 (fibroblast growth factor receptor 3)
- FOXM1 (forkhead box M1)
- GGCT (gamma-glutamylcyclotransferase)
- GINS1 (GINS complex subunit 1)
- GINS2 (GINS complex subunit 2)
- GLUL (glutamate-ammonia ligase)
- GTSE1 (G2 and S-phase expressed 1)
- H2AX (H2A.X variant histone)
- HELLS (helicase, lymphoid specific)
- HMMR (hyaluronan mediated motility receptor)
- HNRNPA2B1 (heterogeneous nuclear ribonucleoprotein A2/B1)
- HOPX (HOP homeobox)
- HOXC10 (homeobox C10)
- HSPA8 (heat shock protein family A (Hsp70) member 8)
- ID2 (inhibitor of DNA binding 2)
- IDH2 (isocitrate dehydrogenase (NADP(+)) 2)
- IGFBP5 (insulin like growth factor binding protein 5)
- ITPKB (inositol-trisphosphate 3-kinase B)
- KANK1 (KN motif and ankyrin repeat domains 1)
- KIF11 (kinesin family member 11)
- KIF15 (kinesin family member 15)
- KIF18B (kinesin family member 18B)
- KIF20A (kinesin family member 20A)
- LIG1 (DNA ligase 1)
- LUM (lumican)
- MAD2L1 (mitotic arrest deficient 2 like 1)
- MCAM (melanoma cell adhesion molecule)
- MCM10 (minichromosome maintenance 10 replication initiation factor)
- MCM2 (minichromosome maintenance complex component 2)
- MCM3 (minichromosome maintenance complex component 3)
- MCM4 (minichromosome maintenance complex component 4)
- MCM6 (minichromosome maintenance complex component 6)
- MELK (maternal embryonic leucine zipper kinase)
- MKI67 (marker of proliferation Ki-67)
- MSH2 (mutS homolog 2)
- MTHFD1 (methylenetetrahydrofolate dehydrogenase, cyclohydrolase and formyltetrahydrofolate synthetase 1)
- MYBL1 (MYB proto-oncogene like 1)
- MYBL2 (MYB proto-oncogene like 2)
- NCAPG (non-SMC condensin I complex subunit G)
- NCAPH (non-SMC condensin I complex subunit H)
- NDC80 (NDC80 kinetochore complex component)
- NES (nestin)
- NR2F1 (nuclear receptor subfamily 2 group F member 1)
- NUSAP1 (nucleolar and spindle associated protein 1)
- PBK (PDZ binding kinase)
- PCLAF (PCNA clamp associated factor)
- PCNA (proliferating cell nuclear antigen)
- PLEKHJ1 (pleckstrin homology domain containing J1)
- PLK1 (polo like kinase 1)
- POLE2 (DNA polymerase epsilon 2, accessory subunit)
- PRC1 (protein regulator of cytokinesis 1)
- RAD51AP1 (RAD51 associated protein 1)
- RPS4Y1 (ribosomal protein S4 Y-linked 1)
- RRM1 (ribonucleotide reductase catalytic subunit M1)
- RRM2 (ribonucleotide reductase regulatory subunit M2)
- SKP2 (S-phase kinase associated protein 2)
- SMC2 (structural maintenance of chromosomes 2)
- SMC4 (structural maintenance of chromosomes 4)
- SNX10 (sorting nexin 10)
- SORL1 (sortilin related receptor 1)
- SPC25 (SPC25 component of NDC80 kinetochore complex)
- SRSF7 (serine and arginine rich splicing factor 7)
- STMN1 (stathmin 1)
- SUV39H1 (SUV39H1 histone lysine methyltransferase)
- TACC3 (transforming acidic coiled-coil containing protein 3)
- TCTN1 (tectonic family member 1)
- TFDP1 (transcription factor Dp-1)
- TMEM158 (transmembrane protein 158)
- TMEM97 (transmembrane protein 97)
- TMPO (thymopoietin)
- TOP2A (DNA topoisomerase II alpha)
- TRIB2 (tribbles pseudokinase 2)
- TRIM14 (tripartite motif containing 14)
- TRIP13 (thyroid hormone receptor interactor 13)
- TUBB (tubulin beta class I)
- TUBB3 (tubulin beta 3 class III)
- TUBB4B (tubulin beta 4B class IVb)
- TYMS (thymidylate synthetase)
- UNG (uracil DNA glycosylase)
- VCAN (versican)
- WT1 (WT1 transcription factor)
- YKT6 (YKT6 vesicular SNARE protein)
- ZWINT (ZW10 interacting kinetochore protein)

Gene list: LJP008 PC3 24H-CGK-733-10
